Gene list: TBPL2
Species: Homo sapiens
Database: Harmonizome dataset CM4AI KOLF21J CRISPRi Gene Perturbation Atlas
Description: TATA box binding protein like 2.  (NCBI Entrez Gene Database, 387332)
Set type: gene perturbation
Association: gene-gene perturbation associations by differential expression of gene A following perturbation of gene B
Measurement: gene expression by RNA-seq

Increased expression (240):
ARSH PROX1 TEX12 FBXO40 WNT9B IL36R FOXI3 ERVFRD-1 DIO1 KMO SLC6A2 IGFL4 RIMBP2 PPP1R3C KIF19 OR4D9 TNFSF9 HES2 C20orf203 AMN KIF1C-AS1 LGALS12 SPMAP2L PTH1R CPHXL2
SPAAR OR52H1 CLEC19A RTL9 MAP3K7CL DDN UBE2L5 DEGS2 PGBDF HORMAD1 PKP1 USP26 CHRNG SLC35G5 DUSP29 SERPINA10 ZSCAN5B SLC26A4 SLC25A47 CXorf65 H4C14 MRC1 FAM181B OIT3 SH2D6
RXRG EPCIP CFAP54 ACOT12 TAS2R13 POU2AF2 OR2AG1 GJB5 EPHX1 ARRDC2 C8orf74 KIF2B ARL5C GAD1 DNAJC5B DUSP9 F5 OSTN GPX2 NDP MOV10L1 GPX5 GDF6 LRRC73 HTR3C
ZNF705D ELOVL3 KRT80 SRGN ADGRG7 PNLIPRP2 GPR35 IMPG2 ARMCX5-GPRASP2 NR0B1 CACNG2 YIPF7 IZUMO4 CPED1 FPR1 TBX22 AKAP3 GPR75 NYAP2 LRRD1 PTPRQ C3orf80 SPDYC BARHL1 SH3TC1
HSPB6 OR6K6 MYH13 SCRT2 CD79A CES4A ALDH8A1 EFCAB3 KCNK9 GH1 FBXO47 EGR2 NUF2 VCAM1 EPGN CYP24A1 ZNF843 KLK2 CYP2J2 APOL1 UQCR11 CD80 SLCO2B1 KLK14 SP100
CDHR5 RSAD2 AMOTL1 TAS2R50 VAX2 STAB1 OAZ3 HTR2A CHRFAM7A SLC6A12 POU2AF1 FIBIN ALOXE3 ABCA13 CDK20 SAP25 RNASEH2B NPY2R TMEM215 C17orf78 CEACAM20 GLB1L GPD1 SMPD3 VPREB3
RDH16 CD33 KRTAP13-4 RASGRF1 NRSN1 GOLGA8H PODN BANF2 MGP TCN1 LY96 TTC36 TGM5 PPP1R3G NT5DC4 PF4V1 HTR1B ADAM20 DMRT1 RBBP8NL C1orf105 GLIPR1 GAS2L2 BTBD16 SEPTIN4
FMO5 TAC4 CBX1 CEP70 RNF150 FGFR4 GHITM WDFY1 CDCA8 CASR DAD1 TTC16 CPNE3 TSPAN31 CEP72 TMEM65 MYCL STEAP1 SLC67A2 ZNF410 ZNF671 RAB6A STRIP1 TDRD5 MCC
TCEAL9 KIF24 CRACDL KIF20B SMIM36 THSD4 IL7 SMOX NSG1 RESF1 PSME2 RNF8 FIP1L1 TRIM56 E2F7 DIS3L RARA PLEKHA2 YAE1 ANKRD30BL SAFB RBM12B RPS27L TGFA QPCTL
ANXA3 EPN1 EGR1 HASPIN ARHGEF7 EXOSC8 TMEM130 MATN1 L1CAM PGAM1 KBTBD4 RPL24 RPL18A KATNB1 IFT81

Decreased expression (93):
EPSTI1, GTSF1, CAPN3, CLC, GAB3, C2CD4C, IQCJ, ZSCAN20, TFPI2, MAGT1, AKAP17A, PCDH15, MAP3K3, SMPD2, MRPS5, ABCC1, NKX3-1, NIBAN3, TXLNB, FCSK, TEKTIP1, ICAM4, OXCT2, ERFE, DDX43,
KLHL31, CCDC13, APOBEC3G, BDKRB2, CD70, CSAG3, MCM3, MMD2, ACP3, MISP3, ARHGAP8, IRF7, RSPH4A, STARD5, BIN2, LGALS14, PRSS53, DNAH6, GRIN3B, TNMD, ZNF404, BTNL8, SLITRK3, FUZ, HLA-DOB,
SLC24A4, GRM2, STRC, LEO1, RNF114, PPIL6, HDAC6, RBMX, TBC1D14, KAT14, SIGIRR, SIX4, STK35, RAP1GDS1, SPOCK3, MLH3, MMP25, ADAMTS9, RADX, RUSC1, CYP20A1, NKAIN4, WARS2, LIPE, BGLAP,
SEMA3B, INO80D, RAMP3, NEURL1, NCBP1, ZNF438, RPRD1B, ACTN2, INO80E, KIFBP, OSBPL10, KLHL3, SNRPE, TMEM179B, PLD3, SCYL1, ZNF852, B4GALT7
